CPC017 PHH 24H-diphenyleneiodonium chloride-10.0
Homo sapiens, Enrichr library LINCS L1000 Chem Pert

Set type: genes differentially expressed after treatment with a drug or compound
Resource: https://clue.io/

Up-regulated or higher (71):
ZPBP, BCR, BTN3A2, ZNHIT1, CD40, CDK6, VCAM1, ZNHIT3, LINC00472, NSUN6, PAH, S100A13, IL22RA1, LINC00339, ZNHIT6, CYFIP1, MBNL1, ZNHIT2, TGM2, COCH, EPCAM, ZSCAN12, QKI, CLEC16A, TP53BP1,
FBLN2, GPR22, DICER1, ZYX, ZP2, RECK, MFNG, NR4A2, ITGBL1, ZSCAN16, ACTL6B, SCYL3, ZRSR2, ID3, IGFALS, EIF4E, ACTR5, PPFIBP2, PPP1R7, PTMA, GAP43, TCF3, PDE4DIP, PPM1G, TOR1AIP1,
ZZEF1, ZNF79, ZNF839, EID1, GLUL, ATXN1, IGF2R, CAV2, CPNE6, H2AC16, CDK10, CHPF2, ADO, TGM1, ZNF787, ZNF783, DFFA, C2CD2L, CCDC25, TMEM161A, IGLV6-57

Down-regulated or lower (99):
HFE, BZW1, DOCK2, ARIH2, ABCC8, CALU, PIK3C2B, DCK, ICAM3, CLUL1, KEAP1, DPY19L2P2, AMZ2, SLC25A16, BNC2, PSMD2, TBP, RSRP1, COMT, ALDH9A1, ERG, POP4, TADA3, AKR1C3, LDAH,
ATOSB, EMX1, PIN1, ZSWIM1, EPRS1, CORIN, FCAR, ATP2A2, C2, CD36, GFAP, ALDOA, FAM120A, SGCB, DAP, CCL18, ZDHHC6, CENPN, C14orf93, B3GALT1, ABHD2, DNAH3, C6orf62, ACTC1, SHTN1,
IL1A, CLEC1B, ATP2B3, APOE, LOC644450, ITGAV, TARBP1, MAP2K5, APBB2, HK2, ATP7A, FBP2, NOL3, NAXD, ADD3, RAI14, CDK1, SOCS2, C6orf47, IQGAP1, CYP4A11, CREBL2, FLAD1, C1GALT1, CCL5,
GNA11, FAM163A, ATF6, FKBP14, ABI3BP, ELAVL4, SYNGR3, USP14, METRN, BDH1, F10, KCNH4, DPYSL4, IL17RC, PLS1, SLC35F6, SINHCAF, GNG5, ASIC2, KIR3DX1, EXT2, GTF2H2B, KPNA3, FBXL6
